Gene set: Panobinostat_NCI-H2122
Species: Homo sapiens
Database: Harmonizome dataset Tahoe Therapeutics Tahoe 100M Perturbation Atlas
Description: Panobinostat perturbation in NCI-H2122 cell line (Tahoe Therapeutics)
Set type: drug perturbation
Association: gene-drug perturbation associations by differential expression of gene following drug perturbation
Measurement: gene expression by RNA-seq

Increased expression (100):
- PDE4D (phosphodiesterase 4D)
- TXNRD1 (thioredoxin reductase 1)
- NCOA3 (nuclear receptor coactivator 3)
- MYH9 (myosin heavy chain 9)
- STK24 (serine/threonine kinase 24)
- SMYD3 (SET and MYND domain containing 3)
- ATP2C2 (ATPase secretory pathway Ca2+ transporting 2)
- KYNU (kynureninase)
- AKAP13 (A-kinase anchoring protein 13)
- KRT17 (keratin 17)
- ZSWIM6 (zinc finger SWIM-type containing 6)
- MPRIP (myosin phosphatase Rho interacting protein)
- CAMTA1 (calmodulin binding transcription activator 1)
- RIGI (RNA sensor RIG-I)
- BIRC3 (baculoviral IAP repeat containing 3)
- HPCAL1 (hippocalcin like 1)
- SNAP25 (synaptosome associated protein 25)
- RALY (RALY heterogeneous nuclear ribonucleoprotein)
- PLEC (plectin)
- JARID2 (jumonji and AT-rich interaction domain containing 2)
- ROCK2 (Rho associated coiled-coil containing protein kinase 2)
- TES (testin LIM domain protein)
- ARIH1 (ariadne RBR E3 ubiquitin protein ligase 1)
- ARL15 (ARF like GTPase 15)
- PRPF40A (pre-mRNA processing factor 40A)
- NR6A1 (nuclear receptor subfamily 6 group A member 1)
- PIK3C2A (phosphatidylinositol-4-phosphate 3-kinase catalytic subunit type 2 alpha)
- ARHGAP26 (Rho GTPase activating protein 26)
- DOCK4 (dedicator of cytokinesis 4)
- SAMD4A (sterile alpha motif domain containing 4A)
- ARHGEF12 (Rho guanine nucleotide exchange factor 12)
- TUFT1 (tuftelin 1)
- MLEC (malectin)
- KIAA1217 (KIAA1217)
- VCL (vinculin)
- CLEC16A (C-type lectin domain containing 16A)
- SLC6A4 (solute carrier family 6 member 4)
- XPR1 (xenotropic and polytropic retrovirus receptor 1)
- HERC1 (HECT and RLD domain containing E3 ubiquitin protein ligase family member 1)
- SMG1 (SMG1 nonsense mediated mRNA decay associated PI3K related kinase)
- RABGAP1L (RAB GTPase activating protein 1 like)
- ANKRD11 (ankyrin repeat domain 11)
- PCBP3 (poly(rC) binding protein 3)
- SOD2 (superoxide dismutase 2)
- CRIM1 (cysteine rich transmembrane BMP regulator 1)
- PTPRN2 (protein tyrosine phosphatase receptor type N2)
- ATF3 (activating transcription factor 3)
- UBE2E2 (ubiquitin conjugating enzyme E2 E2)
- DPYD (dihydropyrimidine dehydrogenase)
- COPS2 (COP9 signalosome subunit 2)
- EIF4G1 (eukaryotic translation initiation factor 4 gamma 1)
- FLNA (filamin A)
- PICALM (phosphatidylinositol binding clathrin assembly protein)
- GRB2 (growth factor receptor bound protein 2)
- DENND4A (DENN domain containing 4A)
- LRP6 (LDL receptor related protein 6)
- AK1 (adenylate kinase 1)
- RALGAPA1 (Ral GTPase activating protein catalytic subunit alpha 1)
- APLP2 (amyloid beta precursor like protein 2)
- FRMD5 (FERM domain containing 5)
- WDR43 (WD repeat domain 43)
- UBAP2 (ubiquitin associated protein 2)
- MAST4 (microtubule associated serine/threonine kinase family member 4)
- MICAL3 (microtubule associated monooxygenase, calponin and LIM domain containing 3)
- SKAP2 (src kinase associated phosphoprotein 2)
- LARP4 (La ribonucleoprotein 4)
- AKR1C1 (aldo-keto reductase family 1 member C1)
- DPM1 (dolichyl-phosphate mannosyltransferase subunit 1, catalytic)
- SRFBP1 (serum response factor binding protein 1)
- AGFG1 (ArfGAP with FG repeats 1)
- PARD3 (par-3 family cell polarity regulator)
- HSD17B12 (hydroxysteroid 17-beta dehydrogenase 12)
- CYTH3 (cytohesin 3)
- KAZN (kazrin, periplakin interacting protein)
- VTA1 (vesicle trafficking 1)
- EXOC6B (exocyst complex component 6B)
- SBNO1 (strawberry notch homolog 1)
- HIVEP3 (HIVEP zinc finger 3)
- ATP11A (ATPase phospholipid transporting 11A)
- SPTAN1 (spectrin alpha, non-erythrocytic 1)
- FNBP4 (formin binding protein 4)
- TNPO1 (transportin 1)
- ADAMTS6 (ADAM metallopeptidase with thrombospondin type 1 motif 6)
- TUSC3 (tumor suppressor candidate 3)
- ACACA (acetyl-CoA carboxylase alpha)
- ZFAND6 (zinc finger AN1-type containing 6)
- C3 (complement C3)
- WWTR1 (WW domain containing transcription regulator 1)
- CA12 (carbonic anhydrase 12)
- FGD6 (FYVE, RhoGEF and PH domain containing 6)
- TNIP1 (TNFAIP3 interacting protein 1)
- TRAPPC9 (trafficking protein particle complex subunit 9)
- SHOC2 (SHOC2 leucine rich repeat scaffold protein)
- HS2ST1 (heparan sulfate 2-O-sulfotransferase 1)
- ARHGAP9 (Rho GTPase activating protein 9)
- CMIP (c-Maf inducing protein)
- PHF20L1 (PHD finger protein 20 like 1)
- EIF4G3 (eukaryotic translation initiation factor 4 gamma 3)
- RTN3 (reticulon 3)
- SENP5 (SUMO specific peptidase 5)

Decreased expression (100):
- GAPDH (glyceraldehyde-3-phosphate dehydrogenase)
- NDRG1 (N-myc downstream regulated 1)
- PTMA (prothymosin alpha)
- TMSB10 (thymosin beta 10)
- GBE1 (1,4-alpha-glucan branching enzyme 1)
- HSPA5 (heat shock protein family A (Hsp70) member 5)
- ERO1A (endoplasmic reticulum oxidoreductase 1 alpha)
- VIM (vimentin)
- PABPC1 (poly(A) binding protein cytoplasmic 1)
- CD109 (CD109 molecule)
- AKAP12 (A-kinase anchoring protein 12)
- POTEF (POTE ankyrin domain family member F)
- IGFBP3 (insulin like growth factor binding protein 3)
- MMAB (metabolism of cobalamin associated B)
- NAMPT (nicotinamide phosphoribosyltransferase)
- SPARC (secreted protein acidic and cysteine rich)
- FNDC3B (fibronectin type III domain containing 3B)
- BHLHE40 (basic helix-loop-helix family member e40)
- LMO7 (LIM domain 7)
- B2M (beta-2-microglobulin)
- SERPINE2 (serpin family E member 2)
- PPP2R2A (protein phosphatase 2 regulatory subunit Balpha)
- ZFP36L1 (ZFP36 like 1 zinc finger CCCH-type)
- HELZ (helicase with zinc finger)
- PDIA3 (protein disulfide isomerase family A member 3)
- KMT2E (lysine methyltransferase 2E (inactive))
- MDM2 (MDM2 proto-oncogene)
- S100A10 (S100 calcium binding protein A10)
- RICTOR (RPTOR independent companion of MTOR complex 2)
- YAP1 (Yes1 associated transcriptional regulator)
- S100A6 (S100 calcium binding protein A6)
- DYRK1A (dual specificity tyrosine phosphorylation regulated kinase 1A)
- RPS15 (ribosomal protein S15)
- BTAF1 (B-TFIID TATA-box binding protein associated factor 1)
- TAX1BP1 (Tax1 binding protein 1)
- MAP4K4 (mitogen-activated protein kinase kinase kinase kinase 4)
- EPS8 (EGFR pathway substrate 8, signaling adaptor)
- SMURF1 (SMAD specific E3 ubiquitin protein ligase 1)
- HBP1 (HMG-box transcription factor 1)
- RABGEF1 (RAB guanine nucleotide exchange factor 1)
- NEDD4L (NEDD4 like E3 ubiquitin protein ligase)
- MYO1E (myosin IE)
- JMJD1C (jumonji domain containing 1C)
- LRRFIP1 (LRR binding FLII interacting protein 1)
- RCOR1 (REST corepressor 1)
- ZC3HAV1 (zinc finger CCCH-type containing, antiviral 1)
- SEC31A (SEC31 homolog A, COPII component)
- KDM3A (lysine demethylase 3A)
- UBA6 (ubiquitin like modifier activating enzyme 6)
- RNF145 (ring finger protein 145)
- ACBD3 (acyl-CoA binding domain containing 3)
- SETD5 (SET domain containing 5)
- RPS19 (ribosomal protein S19)
- ARPC2 (actin related protein 2/3 complex subunit 2)
- TFG (trafficking from ER to golgi regulator)
- TPR (translocated promoter region, nuclear basket protein)
- FN1 (fibronectin 1)
- PLOD2 (procollagen-lysine,2-oxoglutarate 5-dioxygenase 2)
- ELL2 (elongation factor for RNA polymerase II 2)
- AKAP9 (A-kinase anchoring protein 9)
- RPL35A (ribosomal protein L35a)
- RPL23 (ribosomal protein L23)
- SEPTIN7 (septin 7)
- UBE2D3 (ubiquitin conjugating enzyme E2 D3)
- FMN1 (formin 1)
- P4HA1 (prolyl 4-hydroxylase subunit alpha 1)
- ENO1 (enolase 1)
- PTPRM (protein tyrosine phosphatase receptor type M)
- RB1CC1 (RB1 inducible coiled-coil 1)
- RBM25 (RNA binding motif protein 25)
- HILPDA (hypoxia inducible lipid droplet associated)
- PDPK1 (3-phosphoinositide dependent protein kinase 1)
- CALD1 (caldesmon 1)
- GNAS (GNAS complex locus)
- RAB5A (RAB5A, member RAS oncogene family)
- REV3L (REV3 like, DNA directed polymerase zeta catalytic subunit)
- RBM39 (RNA binding motif protein 39)
- NFKBIZ (NFKB inhibitor zeta)
- FAM162A (family with sequence similarity 162 member A)
- RSRC2 (arginine and serine rich coiled-coil 2)
- MKLN1 (muskelin 1)
- SREK1 (splicing regulatory glutamic acid and lysine rich protein 1)
- ADAR (adenosine deaminase RNA specific)
- RBPJ (recombination signal binding protein for immunoglobulin kappa J region)
- TSC22D2 (TSC22 domain family member 2)
- ITPRID2 (ITPR interacting domain containing 2)
- PTK2 (protein tyrosine kinase 2)
- FTH1 (ferritin heavy chain 1)
- HSP90AB1 (heat shock protein 90 alpha family class B member 1)
- FAM13A (family with sequence similarity 13 member A)
- CCNI (cyclin I)
- MYO6 (myosin VI)
- WASF2 (WASP family member 2)
- KDM5B (lysine demethylase 5B)
- CTNNA1 (catenin alpha 1)
- HMGA1 (high mobility group AT-hook 1)
- SCAF11 (SR-related CTD associated factor 11)
- BRAF (B-Raf proto-oncogene, serine/threonine kinase)
- GPRC5A (G protein-coupled receptor class C group 5 member A)
- PTPRJ (protein tyrosine phosphatase receptor type J)
